CSNK2A1 knockdown 96h PC3
Homo sapiens, Enrichr library L1000 Kinase and GPCR Perturbations

Set type: genes differentially expressed after knockdown, knockout, mutation or overexpression of the named gene
Resource: https://clue.io/

Up-regulated or higher (300):
AAR2, AATF, ABCC9, ACO2, ACTG1, ADAM23, ADAMTS20, ADARB2, ADCY6, ADCYAP1R1, ADPRH, AGO1, AIRE, AJAP1, ALDOA, AMELY, APBA3, ARAF, ARFGEF2, ARHGEF11, ARHGEF15, ARID3A, ARRB1, ASXL1, ATOH1,
ATP4A, AVPR1A, AVPR2, B4GALNT1, BBS9, BCAN, BRMS1, BTNL2, C2orf72, CAPN5, CBX2, CDKN2A-AS1, CDX2, CHIA, CHRM5, CHRNA6, CHST5, CNDP2, COMT, CREB3L1, CRHR2, CRYGC, CYP2A7P1, DAAM2, DCAF17,
DCTN1, DDX19A, DGCR6L, DLGAP2, DOCK10, DTX3, EDEM2, EDRF1, EEF1B2, EEF1D, EFCC1, EFHC2, EIF2S2, EIF3E, ELK1, EMSY, EPM2A, ERAP1, EZH1, FAM120C, FAM215A, FBXO41, FCGR1A, FGF6, FGF8,
FKTN, FOXD2, FOXL1, FOXN3-AS2, FRAS1, FRMD4A, FTL, FZD9, GALK2, GAPDH, GBF1, GCN1, GEMIN7, GFRA2, GNPTAB, GON4L, GOSR2, GREB1L, GRIA4, GRIN2A, GRM6, GRTP1, HCN4, HLA-DRB4, HMG20B,
HNF1A, HNRNPA3P1, HOXA6, HOXD12, HYDIN, IDI2-AS1, IFNA5, INPP5B, ITFG2, ITGB3, ITSN1, KCNAB3, KCNE2, KCNIP1, KCNMB3, KIR3DS1, KLF17P1, LDLR, LHX6, LILRA5, LLPH, LOC389906, LPAL2, LPCAT3, LRRC14,
LRRN2, LTBP4, LY6G6E, MAP2K5, MATN3, MATN4, MC3R, MECOM, MIA2, MLN, MMP26, MON2, MTRF1, MYCN, MYH6, MYRF, N4BP1, NECTIN1, NEU2, NEUROG3, NFS1, NFYC, NGDN, NIPAL3, NIPSNAP3B,
NOVA2, NOX3, NPAP1, NPAS3, NPHS1, NPVF, NUDT7, NUDT9, OAZ1, ODAD2, OGFOD2, OGG1, OR10H2, OR2F2, PACC1, PAK1, PAPPA2, PCIF1, PCNX2, PDCD11, PDE12, PDPR, PDYN, PDZD7, PEX5,
PI15, PKDREJ, PKNOX2, PLA2G2F, PLAC1, PLEKHG3, PMCH, PMCHL1, POFUT1, POFUT2, POLDIP3, POM121L2, POU6F2, PPIAL4A, PPIEL, PPP1R13B, PPP1R37, PPP2R5D, PPP2R5E, PRDM11, PRDM5, PRLR, PRPF31, PSG11, PSME3,
PTBP1, PTH1R, PURA, PVR, RAD52, RAN, RBM19, RGS10, RGSL1, RLBP1, RND1, RNF31, RPL10, RPL14, RPL17, RPL38, RPLP2, RPN1, RPN2, RPS2, RPS2P45, RRP1B, RXRG, SAFB, SART3,
SCAF4, SCN8A, SDHB, SEC14L3, SFSWAP, SH2D3A, SLC12A3, SLC19A3, SLC22A6, SLC25A4, SLC28A2, SLC35H1, SLC5A2, SLC68A1, SLC9A7, SLITRK2, SMAD5-AS1, SMIM2, SNAI1, SNTG2, SNX1, SNX29P2, SON, SOX30, SP2,
SPICE1, SPR, SSTR1, STAT5B, SUSD5, SYNGR4, TACR3, TAF4, TAPT1, TAS2R3, TBCE, TCF12, TCF20, TCTN3, TEK, TET3, TLL2, TMEM131, TOM1L2, TOP3A, TP73, TPT1, TRAF3, TREH, TRHR,
TRIM46, TRPC4AP, TRPM1, TUBA1B, TUBGCP2, UBC, USP34, UTY, VAX2, VDAC1, WDR4, WNT16, WWP2, XPNPEP2, XYLB, XYLT2, ZBTB14, ZBTB7C, ZFP36L1, ZHX3, ZNF280A, ZNF384, ZNF518A, ZNF609, ZNF749

Down-regulated or lower (300):
ACHE, ACSBG2, ADAM18, ADCYAP1, ADRA1A, ADRB1, AKAP3, AKAP6, AMOT, ANKRD36BP2, APOF, ARHGAP28, ASB7, ASIC2, ATF7, ATP1B4, ATP2B3, ATP8B3, BMP8A, BRAP, BTBD7, BTG4, C2CD2L, CADM4, CASS4,
CCDC186, CCDC57, CCHCR1, CCIN, CCL16, CCNK, CDK13, CELF3, CFAP68, CFAP74, CGGBP1, CHRNE, CNGB3, CNTN5, CPLX2, CRTC1, CRX, CRYGB, CSNK1G1, CTAGE1, CUL3, CYLC1, CYLC2, CYP19A1, CYP2R1,
DGKB, DGKE, DIAPH2-AS1, DIAPH3, DIO3, DKFZP434C153, DNAJC28, DOCK5, E2F2, EFR3B, ELAC1, EPHB2, EXOC1, FABP2, FAM114A2, FAM153A, FAM182B, FAM224A, FBXW10B, FEV, FEZ2, FGF16, FKRP, FNDC8, FOXC2,
FSTL4, FXR2, GABRG3, GALR2, GAS8-AS1, GBX1, GCK, GIPR, GJC2, GML, GNAI3, GOLGA8G, GPR12, GPR135, GRIK4, GRK1, GRM1, GSTT4, GTF2A1, GYPE, H2AC15, H2BC11, H2BC14, H2BC15, H3-4,
H4C13, H4C5, HAND2, HEMK1, HES2, HGFAC, HMX1, HNRNPA2B1, HTR6, HTR7P1, IAPP, IFT22, IFT74, IMPG1, IRGC, JAK3, JPH2, KALRN, KCNA2, KCNH6, KCNJ5, KCNV2, KDM8, KIAA0586, KIF24,
KIF26B, KNL1, KRT38, KSR1, LATS1, LCMT2, LFNG, LINC02249, LOC100507164, LOC100507284, LRIT1, LRTM1, MAGEB4, MAK, MBL1P, MDM2, MGC4859, MINAR1, MIR600HG, MROH7, MS4A5, MSR1, MTMR10, MTNAP1, MTNR1A,
MYH15, MYO3A, MYOG, NCR2, NCR3, NCS1, NDUFAF5, NIN, NOD1, NOS1, NPHP1, NPHP4, NR5A1, NRL, NSUN3, ONECUT2, OPRD1, OPRM1, OR1F2P, OR2H1, OR2H2, OR2J2, OR7A10, OR7C1, PAPOLB,
PAX4, PBRM1, PCDH11X, PCDHA9, PCDHGA1, PCDHGA10, PCDHGA8, PCDHGB5, PCF11, PDE1B, PDE6H, PFKFB4, PHF1, PIDD1, PIWIL1, PKD1L1-AS1, PLEKHA4, PLEKHM2, PNLIPRP1, PPARA, PPFIA2, PRDM2, PRKACG, PRO2012, PRPS1L1,
PRSS53, PSORS1C1, PSPN, PTAFR, PTPRN, PURG, PVT1, RANBP3, RASA2, RASSF8, RAX, RBMX2, RBMXL2, RDH5, RFX3, RGS6, RHO, RNF122, RNF2, ROM1, RPL18, RPL34, RPS16, RPS21, RPS3A,
RPS4Y1, RPS6, RSL1D1, RUNX2, SCGB1D1, SCN2B, SCTR, SEC14L2, SEMA7A, SETD1A, SIRT5, SLC17A2, SLC19A4P, SLC30A4, SLC35D1, SLC38A12, SLC4A7, SLC5A4, SMG7-AS1, SNX16, SOCS7, SOS2, SP3P, SP4, ST8SIA3,
STAU2, STK38, TACR1, TAF1, TAS2R14, TAS2R4, TAS2R8, TBL1Y, TCP10L3, TEX13A, THNSL1, TIMM17B, TLL1, TMC7, TMCO1, TMEM212, TNPO2, TRIM23, TRIOBP, TRMT9B, TSSK1B, TTLL3, TUB, UNC5C, UNC93A,
USH2A, VENTXP1, VPS53, WNT6, WRAP73, XIAP, YIF1B, ZFP64, ZIC4, ZNF154, ZNF197, ZNF214, ZNF287, ZNF355P, ZNF407, ZNF426, ZNF44, ZNF442, ZNF460, ZNF484, ZNF549, ZNF614, ZNF771, ZNF780B, ZPR1P1
